CPC008 A375 6H-ncgc00182615-01-10.0
Homo sapiens, Enrichr library LINCS L1000 Chem Pert

Set type: genes differentially expressed after treatment with a drug or compound
Resource: https://clue.io/

Up-regulated or higher (21):
- CRB1 (crumbs cell polarity complex component 1)
- CTNNA1 (catenin alpha 1)
- FOSL1 (FOS like 1, AP-1 transcription factor subunit)
- OAT (ornithine aminotransferase)
- MNAT1 (MNAT1 component of CDK activating kinase)
- CEACAM5 (CEA cell adhesion molecule 5)
- DYNC2LI1 (dynein cytoplasmic 2 light intermediate chain 1)
- ATRAID (all-trans retinoic acid induced differentiation factor)
- C6orf62 (chromosome 6 open reading frame 62)
- AK2 (adenylate kinase 2)
- DSP (desmoplakin)
- ELK4 (ETS transcription factor ELK4)
- GHRHR (growth hormone releasing hormone receptor)
- CD47 (CD47 molecule)
- RFX5 (regulatory factor X5)
- PTK2B (protein tyrosine kinase 2 beta)
- GRTP1 (growth hormone regulated TBC protein 1)
- ANGEL2 (angel homolog 2)
- ATP2A3 (ATPase sarcoplasmic/endoplasmic reticulum Ca2+ transporting 3)
- CLN5 (CLN5 lysosomal BMP synthase)
- CRY2 (cryptochrome circadian regulator 2)

Down-regulated or lower (37):
- ARHGAP19 (Rho GTPase activating protein 19)
- DAXX (death domain associated protein)
- DDX31 (DEAD-box helicase 31)
- DGCR5 (DiGeorge syndrome critical region gene 5)
- DKFZP434A062 (uncharacterized LOC26102)
- EPHX2 (epoxide hydrolase 2)
- ESR1 (estrogen receptor 1)
- GEMIN2 (gem nuclear organelle associated protein 2)
- GRM5 (glutamate metabotropic receptor 5)
- ITCH (itchy E3 ubiquitin protein ligase)
- KLHL26 (kelch like family member 26)
- NCAPD2 (non-SMC condensin I complex subunit D2)
- NPEPL1 (aminopeptidase like 1)
- NQO2 (N-ribosyldihydronicotinamide:quinone dehydrogenase 2)
- NRP1 (neuropilin 1)
- PCBD1 (pterin-4 alpha-carbinolamine dehydratase 1)
- POLR1HASP (POLR1H antisense, pseudogene)
- PRKCI (protein kinase C iota)
- REEP4 (receptor accessory protein 4)
- RENBP (renin binding protein)
- RREB1 (ras responsive element binding protein 1)
- SLC2A6 (solute carrier family 2 member 6)
- SOX11 (SRY-box transcription factor 11)
- SPICE1 (spindle and centriole associated protein 1)
- SYNRG (synergin gamma)
- TAPBPL (TAP binding protein like)
- TFDP1 (transcription factor Dp-1)
- ZNF821 (zinc finger protein 821)
- ZNF83 (zinc finger protein 83)
- ZNF839 (zinc finger protein 839)
- ZNF84 (zinc finger protein 84)
- ZNF93 (zinc finger protein 93)
- ZNHIT1 (zinc finger HIT-type containing 1)
- ZNRF4 (zinc and ring finger 4)
- ZP2 (zona pellucida glycoprotein 2)
- ZRSR2 (zinc finger CCCH-type, RNA binding motif and serine/arginine rich 2)
- ZZEF1 (zinc finger ZZ-type and EF-hand domain containing 1)
